Organism: Mus musculus
Source: BioGRID ORCS
Library: CRISPRn targeted mouse library (Liu, 2020) (CRISPRn, knockout, Cas9)
Format: Pool, negative selection
Genes scored: 566
Analysis: MaGeCK
Hit criterion: Score.1 (p-Value) < 0.05 AND Score.2 (FDR) < 0.05
Study: Liu X (2020), PMID 32355287

Hits (29):
- Ppp4c (protein phosphatase 4, catalytic subunit): p-Value 4.96e-06
- Rpa1 (replication protein A1): p-Value 4.96e-06
- Pold1 (polymerase (DNA directed), delta 1, catalytic subunit): p-Value 4.96e-06
- Lig4 (ligase IV, DNA, ATP-dependent): p-Value 1.49e-05
- Ruvbl1 (RuvB-like AAA ATPase 1): p-Value 0.000114
- Fzr1 (fizzy and cell division cycle 20 related 1): p-Value 0.000134
- Trrap (transformation/transcription domain-associated protein): p-Value 0.000134
- Trim28 (tripartite motif-containing 28): p-Value 0.000194
- Ruvbl2 (RuvB-like AAA ATPase 2): p-Value 0.000263
- Nhej1 (non-homologous end joining factor 1): p-Value 0.000263
- Ptbp1 (polypyrimidine tract binding protein 1): p-Value 0.000263
- Huwe1 (HECT, UBA and WWE domain containing 1): p-Value 0.000293
- Fancc (Fanconi anemia, complementation group C): p-Value 0.000313
- Pole2 (polymerase (DNA directed), epsilon 2 (p59 subunit)): p-Value 0.000382
- Mtor (mechanistic target of rapamycin kinase): p-Value 0.000422
- Epc2 (enhancer of polycomb homolog 2): p-Value 0.000442
- Trip13 (thyroid hormone receptor interactor 13): p-Value 0.000601
- Npm1 (nucleophosmin 1): p-Value 0.000601
- Tonsl (tonsoku-like, DNA repair protein): p-Value 0.00065
- Fancg (Fanconi anemia, complementation group G): p-Value 0.00071
- Rtel1 (regulator of telomere elongation helicase 1): p-Value 0.000819
- Supt6 (SPT6, histone chaperone and transcription elongation factor): p-Value 0.000869
- Tfrc (transferrin receptor): p-Value 0.00115
- Ywhae (tyrosine 3-monooxygenase/tryptophan 5-monooxygenase activation protein, epsilon polypeptide): p-Value 0.00121
- Atad5 (ATPase family, AAA domain containing 5): p-Value 0.00126
- Rnaseh2a (ribonuclease H2, large subunit): p-Value 0.00165
- Uhrf1 (ubiquitin-like, containing PHD and RING finger domains, 1): p-Value 0.00189
- Rpa2 (replication protein A2): p-Value 0.0019
- Ogg1 (8-oxoguanine DNA-glycosylase 1): p-Value 0.00233

Screen: Decreased resistance to drug in CH12F3, BMH-21 100 nM
The authors combined chemical screens using 36 DNA-damaging compounds with targeted CRISPR knockout screens focused on 414 DNA repair genes in the mouse CH12F3 lymphoma cell line.
Cells: CH12F3 (Lymphoma Cell Line)
Setup: Drug Exposure, 12 Days, BMH-21 100 nM
Phenotype: response to chemicals
